AD-42-US78_0.1uM
Homo sapiens, Harmonizome dataset NIBR DRUG-seq U2OS MoA Box Gene Expression Profiles

Dose=0.1uM, Isoproterenol, beta-Adrenoceptor Agonists targeting ADRB1, ADRB2, ADRB3 (Novartis, 3779)

Link: https://pubchem.ncbi.nlm.nih.gov/compound/3779
Set type: drug perturbation
Association: gene-drug perturbation associations by differential expression of gene following drug perturbation
Measurement: gene expression by RNA-seq

Increased expression (59):
VIM UQCRQ LGALS3BP LSM7 DESI2 VAPA NDUFS4 COX7C PSMB5 PGP THOC6 SKP1 NNMT URGCP-MRPS24 CDC20 SF3B6 UPP1 FKBP1A RPS21 BEX2 SELENOW SEC16A RPL18 TMEM258 RANBP1
RPL35 MT1E SNRPG ZMPSTE24 PSMB2 SNU13 ATP5F1E MRPL51 PSMA3 PSMB1 ZNF740 MDH2 RNF114 MT2A YWHAB ZFP36L1 RPS13 ELOB UBE2T LDHB UXT DGKI RNASE1 SHANK3 NBEAL1
HSPE1 MGST2 COX6C BEST1 RPL31 UPRT RPP30 EIF3K PPA1

Decreased expression (84):
ATG10, MAB21L4, RAB15, C1orf198, FSCN1, SAFB, BMP4, CAPZB, PTGES2, IL32, DDX54, SMARCB1, GADD45B, RPL32, STX6, REXO2, TP53, GSN, PKP3, LRP10, PEA15, NEURL1B, CLIP2, PREPL, RNF187,
PKM, BBC3, ZNF234, PJA2, DNAJB2, PACS1, MARCKSL1, LZTS2, TBC1D14, GOLGA3, PHRF1, ARHGDIA, TRIM47, ZC3H12A, FLNC, RTKN, LOXL1, RBPMS2, TAGLN, MED10, ICE2, MAN1A2, NFKBIL1, PRCP, RAB34,
UNC119, TMEM52, STX18, DCAF11, UBL4A, IDH2, FKBP4, DENND1A, ADORA2A, PPARA, PFKL, EEF1A2, GAA, GRN, CLDN4, PHYHD1, SAE1, OS9, TK1, RIPK1, HAUS5, TAX1BP3, LOXL4, GSTZ1, ABCF3,
CLU, PPP1CA, ESYT1, RHOC, IGFBP6, PRAME, CYTH3, FLII, ITGA5
